Gene set: A549 AZACITIDINE 1ΜM 72H
Species: Homo sapiens
Database: Enrichr library Sciplex Drug Perturbation Signatures 2025
Set type: genes differentially expressed after treatment with a drug or compound
Resource: https://jaspar.elixir.no/

Up-regulated or higher (500):
SIPA1L3, TRIP4, SIAH1, SERINC5, NVL, PDE8A, OSBPL8, EGLN1, SETD7, EVA1C, FNDC3A, TMC7, MCTP1, PIKFYVE, SEPTIN9, GPRC5A, RAB21, NANS, KDM4C, RACK1, REPS1, SMOX, SREBF2, VPS35L, PCED1B,
NFAT5, SMAD2, COL4A4, PIP4K2B, CACNA1D, NUP160, LIMCH1, AVPI1, SKIL, CYP2S1, AFDN, TCP11L1, PER2, EGFR, FAM107B, FOXK1, INO80D, ERRFI1, ANXA7, NTN4, CYP24A1, RAI14, RDH10, TRIM66, ERN1,
AKAP12, LIPH, ACACB, VWA8, TIGAR, ETHE1, PRPF8, ANO5, VTI1A, FGD6, WWOX, MYO10, SHLD2, BPTF, TRIP12, CRYBG3, RALGAPA2, UBASH3B, RBM39, ERO1A, RNF145, MGRN1, MUC16, TM4SF4, ACER2,
MAP4K4, ITGB1, APP, UNC13A, SMAD3, RRP12, MTHFD1L, SRBD1, GPRC5C, LRMDA, UBR4, SUSD1, PCCA, MYO1E, WDR41, ST3GAL4, GRAMD1B, PRKCI, BAZ1A, KLHL42, ARHGAP12, PSMD11, HDAC5, MOSMO, FOXO1,
MGLL, HDLBP, LSM14A, NAP1L4, TACC2, ABLIM1, RC3H2, SERPINE1, DENND4C, NPAS2, MTCL1, PBX1, ELF2, BASP1, SEC23IP, CTSL, THSD4, AGO2, TBC1D5, PCSK5, CSNK1A1, PTP4A1, ATXN1, POC1B, KIAA1549,
AZIN1, VMP1, NFE2L2, TADA2A, TXNDC11, KIZ, ZZEF1, PYGL, ABHD3, PDPR, DENND1B, SCFD1, METTL16, PLPP1, PBX3, ODR4, ATP1B3, SYAP1, COQ10B, FBXO32, FUT8, KANSL1, GTF2E2, DGKD, MUC5AC,
EIF4B, HEATR5A, ANKRD13C, KIDINS220, DHX34, PLAUR, ARFGEF2, CEACAM1, BCL2L1, UNC5D, RAB1A, AKAP9, MYO18A, GSK3B, TXNDC15, SLC35G2, XIAP, SRSF11, SH3D19, HLCS, NDRG1, R3HDM2, OGT, EFNA5, EPS8,
NBR1, LMCD1, CUX1, ACER3, SMC6, DNAAF9, RNF215, KPNA6, NCOR2, CALCOCO2, NCOR1, ATG5, UBE2H, AQR, CKAP5, ZNF394, THOC2, ELMO1, RREB1, LPGAT1, ZMYND8, NSRP1, MDM2, IGFBP3, FOS,
GYS1, MEF2A, CRLS1, TTC17, NOSTRIN, SLC2A13, DSCAML1, INTS2, TM4SF1, FSTL4, XRN1, CYTH2, MLPH, SLC6A4, RORA, TMEM51, WDFY2, TIPARP, CPPED1, DCTN4, PDE1C, LGALS3BP, TBL1XR1, FNDC3B, CEP83,
GTF2I, OPA3, RIN2, CCDC7, ABHD17C, FBXW11, LRP11, ABR, TMEM87B, ECPAS, FA2H, MAML3, RPS6, SELENOF, PNISR, MORF4L1, ITGA6, KYNU, OFD1, VASP, DSCAM, PSMD5, SLC38A2, CHGB, TBC1D8,
SLC2A3, MARF1, PRPF3, STAMBPL1, AXL, ENOSF1, PIEZO2, SNX25, NEB, SRP54, CACNG8, USP28, DCP1A, CNTNAP3B, RAB3GAP1, COL4A3, NINL, PLA2G4A, ITCH, KIFC3, ALCAM, HELB, HECTD2, DTD1, IGF2BP2,
FCGBP, CAB39, EEF2K, SMOC1, MINDY2, AATF, GRK5, RBPMS, LUC7L3, NEDD9, TGFBR2, PLS1, GPCPD1, OSBPL10, NCKAP5, PAQR5, SLC16A3, MGA, OGA, TNRC6B, USP34, ITGB4, RB1CC1, PRG2, GMDS,
TPRG1, UTRN, NDUFS1, PLEKHB2, SLC2A6, ARHGAP26, GNAQ, SERPINB9, RUNX1, NCAPD2, NR4A1, VPS54, WWP2, UBR3, TNS4, TUT7, TRRAP, PTPN3, TOM1L2, TTC7A, DPY19L1, UBA6, CPEB4, P4HA1, SPAG9,
USP9X, FHIT, METTL15, IRAK2, DOCK5, SLC25A16, CSGALNACT1, GTF3C2, EPS15, MUC5B, TNFRSF21, PITPNC1, NRG1, CAMKMT, TARBP1, PSME4, PTGS2, GBE1, RPS21, PRKCA, SUPT5H, SH3BP5, SLC23A1, GPD2, SEC23A,
ASAP2, RABGAP1, MYADM, SREBF1, NEK11, YME1L1, SLC39A11, MAPK6, ABCC3, WDR20, ARHGAP5, MKLN1, CLTC, PHF20, NR1D2, ESYT2, TAF2, ITPRID2, SEMA3C, SPRED2, RNF149, PHF8, NBAS, UACA, URI1,
RYBP, ADAM9, RARRES1, SLC16A1, PAPPA, ANK3, CP, LRP12, SH3KBP1, PPP4R3A, VIM, TAFA5, TUBD1, IER3, RHOQ, TLK2, BAIAP2L1, CREB1, DAPK1, PTPRJ, ITGA3, PCBD2, CDC73, TANC2, TGIF1,
CRTAP, BMPR1A, OPHN1, SOCS5, SNX13, CHD1, TGFB2, PIK3CB, C1GALT1, CFLAR, ARHGEF11, SP3, KIAA0232, STAT3, THEM4, LGR4, ARHGAP22, PDE4D, GNB5, OSBPL3, NCOA6, TUBG2, COL4A6, TOR1AIP1, MAPK9,
TAX1BP1, ZYG11A, FLOT1, ARL5B, SLC25A37, NOP53, SMYD3, CLIP2, CNKSR3, SLK, LARGE1, RNASEH1, SRFBP1, TMEM164, PTPRA, ETV6, TES, HIF1A, SCAF8, MUC13, PRKX, RPS16, PXMP2, CNOT10, DENND4A,
DUSP4, NHSL1, USP37, LMBR1, FAM117B, ITGB5, AHI1, EZR, SEMA4B, SNX29, SEC13, DUSP5, AGTR1, RC3H1, HIPK3, RALGAPA1, TESC, FKBP1A, RIOK3, ARIH1, PIGU, DDX46, ELOF1, TFPI, RNF111,
XPR1, NAALADL2, UTY, CREM, AKAP10, HSPA5, TPM4, EREG, DYNC2I1, AKR1A1, RPS6KA3, PIK3CA, ZNF292, CYFIP1, USP8, CLASP2, SPIRE1, PHYKPL, PITPNM2, KANK1, ABCB7, ABCC4, URB1, SEC31A, TMEM87A

Down-regulated or lower (499):
HELZ, NEDD4, PRPF38B, PTK2, DNAJC5, NUP155, RSF1, RPL19, ANKS1B, AVEN, CSTPP1, UBL4A, GIPC1, CAPNS1, CALM2, SEC11A, SEPTIN7, MED27, ACTR3, TNKS2, TNS3, FBXO17, PFN1, BAZ2B, TOP2A,
NPM1, ROCK2, MEGF9, PALLD, ATG7, NRP1, ALDH3A1, IMMP2L, TRAPPC9, GCLC, CAMK1D, RBM20, PRPF40B, TPI1, WDR44, FLNA, SND1, PDE3A, LRP1B, PTPN12, METAP2, EPRS1, EIF5AL1, AHNAK2, PRNP,
HSP90AA1, ZNF146, FYCO1, HSP90B1, AHCYL2, APLP2, MYBBP1A, TCF12, AGAP1, CD44, SRRM2, ZNF652, VCAN, RNASE1, SARS2, TCF25, DNM2, DEPDC5, RRBP1, ZNFX1, PRIM2, GNB1, PHACTR4, SSH2, PCSK7,
KRT81, SHANK2, KRT7, SLC41A2, DIS3L2, ABL2, CD151, HNF1A, FCHSD2, XRCC5, NSD1, HECW1, SLC38A1, GPX2, SBF2, RPL32, GTF3C1, FANCA, CLDN2, MISP, POLR2L, RNFT2, TMSB10, TBCD, CSNK2A2,
KTN1, AK1, KRT18, CENPE, MAST2, PPIP5K2, LDLRAD4, STK32B, SERBP1, EHBP1, NR6A1, ABTB3, UBR5, PA2G4, WDR26, HSPD1, CEP170, VDAC1, ALDH1A1, MAN1A2, FRAS1, NOP56, PDXK, PRKDC, UTP6,
DIDO1, GPC6, PM20D1, TMEM135, ANKRD30A, PCGF6, MKI67, HP1BP3, USP32, SLC3A2, CLN6, FTH1, MTDH, MGST1, ICMT, NF1, ASCC3, NSD2, UBE2D2, XPO7, PAFAH1B1, MDN1, SCMH1, DNMBP, PDE4B,
TMEM65, ZNF236, BSG, YWHAE, FLNB, ASAP1, NAP1L1, HNRNPR, WDPCP, MPG, GATAD2A, SOCS4, ANXA2, MICU1, SEL1L, KRT8, STX8, PDE10A, MAGI3, KLF12, NFIA, HADHA, ATP5F1B, PHF14, SDC1,
GTF2IRD1, RPLP1, LITAF, BICD1, HACD2, IFNAR1, KLHL8, CALR, MLXIP, CELF1, NSMCE2, RPL15, TEAD1, UBC, JPT1, FBN2, TMCC1, RBMS2, SMIM14, PHLPP1, TACC1, CRK, ADAR, FN1, ASPM,
PTGR1, DOCK10, ANKRD44, AOPEP, FARS2, PHB1, LARS1, AKR1B1, USP6NL, SUPT6H, SLC31A1, DPYD, TGOLN2, POLA1, VKORC1L1, SPG11, WDR43, EXOC4, RHOBTB1, CACNA2D1, KCNT2, DSG2, TGFBI, HNRNPUL1, CEACAM6,
CHAF1A, ATAD2, YLPM1, ZNRF3, NRCAM, TASP1, ZBTB20, ATF7IP, ATAD2B, PPP2R2D, MPZL1, PPFIBP1, ARHGAP32, POLK, MAPKAP1, GPHN, PRRC2C, TKT, CCT3, HMGCS1, CLPTM1, SMG6, FOXK2, ACLY, PARD3,
SERPINA2, CRIM1, NUDC, HIPK2, ARL15, PLEKHA5, RPSA, RBFOX2, BAZ1B, FBL, RAP1B, FDPS, ARHGAP11B, SLC38A10, KIF18B, TMEM131, ANKRD11, AKR1C1, PCDH9, KNOP1, PDZD8, AKAP1, UBE2Z, TM4SF20, GPS1,
CDK6, CEP112, DST, KIF5B, TAOK1, ARB2A, CYSTM1, FMN1, MACF1, POTEF, CXXC1, EIF3I, CEP55, TMPO, LAMA5, SFSWAP, SCD, TXNRD1, PTRH2, TCF20, GRB2, COBL, UBE2M, SNAP25, SYNE2,
UGDH, MAVS, VCP, UBE2G1, BRIP1, ASH1L, MCU, CAP1, ARID1A, TPD52L1, WWTR1, KDELR1, TRPM7, TTLL10, UBB, RNF43, R3HCC1L, BMPR1B, SRPK2, ZFAND3, SF3B2, TBL1X, KMT2A, SMARCC1, DIAPH2,
NOP58, CCAR1, GIT2, SMIM44, NBEA, GART, BRD4, MAP1B, PHGDH, RBFOX3, PUS7, CDC42BPA, UBTF, ANXA1, EIF4G3, H3-3B, EEF1D, P4HB, PLEC, KYAT1, EPHX1, GALNT10, AKR1C2, AKR1B10, VPS72,
CCND1, MCM4, NUFIP2, FANCI, COL5A2, YY1, NACA, APOOL, SLC7A5, ST6GAL2, SMC1A, RTN3, FASN, DCBLD2, ARHGEF12, UBE3C, ATXN2, IPO9, MAP7, HNRNPU, NRIP1, DPP8, DTL, GPATCH2, SPECC1,
ERC2, WDR62, SKA2, MIPOL1, MED13L, UBA2, EMC10, RHPN2, RALY, VEZT, SLC12A2, DYNC2I2, PTGES3, USP24, LRIF1, SMC4, BLVRB, EXT1, BRCA1, AKR1C3, RABL6, MPRIP, SLC39A14, PKM, FTL,
RPS11, PKP4, RBM47, ACTN4, JMJD1C, TRIM28, SPATS2, FADS2, PLD5, GANAB, MIS18BP1, NPLOC4, PHPT1, MLEC, PDLIM5, CENPP, ABCC2, FGB, CERS6, TMEM97, UBR2, R3HDM1, RTN4, SH3RF1, DBF4B,
DPYSL2, LMNA, RPL38, AKAP13, RNASE12, IQGAP1, EP300, RFX7, CA12, IGF1R, RAB27B, TOP3A, ENO1, CTSD, AGR2, EXOC6, ITSN2, CCDC142, MRTFA, CEP128, CLIP1, ERC1, HSP90AB1, GAPDH, ABCC1,
LPP, AP2B1, YWHAQ, C5, NCEH1, STRN, NEDD4L, CNTN1, SPTAN1, FBXO9, THADA, ATP1B1, LARP1, CPLX2, PPM1G, GNAS, PTPRK, CLU, RPS19, ITM2B, PSMC4, ATE1, IGF2BP1, LPCAT3, TRIO,
SPPL2A, ITFG1, MTCL2, RHOT1, CDK13, PLEKHH2, KNTC1, USP47, GATAD2B, EIF2S2, FIGN, HSDL2, CCDC6, LTBP1, RNF169, MAP4, LOC112694756, GLIS3, EML4, RBMS1, RFWD3, GOLM2, LDHB, TMOD3
